Organism: Homo sapiens
Source: Enrichr library LINCS L1000 Chem Pert
Set type: genes differentially expressed after treatment with a drug or compound
Resource: https://clue.io/

Up-regulated or higher (269):
AAK1, ABCA1, ACLY, ACOT9, ACOX1, ACRV1, ADA, ADAMTS7, ADCYAP1, ADGRB2, ADRA1A, AFF1, AGL, AHCYL2, AKAP13, AKAP9, AKR1C2, AKR7A2, ALDH3A1, ALMS1, ALPG, ANGPTL2, ANKRA2, ANKRD12, ANKRD26,
ANXA11, AOX1, AP1S1, AP3D1, APBB2, APEH, APLNR, APLP1, APMAP, APOE, APOOL, ARF3, ARFGEF1, ARG1, ARG2, ARHGAP33, ARHGAP35, ARHGDIA, ARID1A, ARPC2, ARPP19, ARSD, ASPH, ATP13A1, ATP2B1,
ATP6V0A2, ATP6V0E1, ATXN2L, AURKA, AURKB, AVP, BABAM2, BCL6, BEST2, BIN3, BIRC5, BNC2, BNIP3, C1QA, C1QB, C2CD3, CA4, CACNA1D, CANT1, CAPG, CCHCR1, CCNA1, CCNA2, CCND2, CCR9,
CCT8, CD68, CD81, CDC14B, CDK10, CDK13, CDS2, CES2, CFH, CINP, CLN3, CLOCK, CNOT3, COL18A1, COL1A1, COPS7B, COPS8, COPZ2, CPNE6, CPOX, CRH, DCSTAMP, DCTD, DCTN5, DCUN1D4,
DDX27, DHRS12, DIP2C, DLGAP2, DMP1, DNAH7, DNAJC8, DNTTIP2, DPT, DRD3, DST, DTNB, EDA, EDNRA, EHD2, EIF3A, EIF4B, ELK1, EN1, ENDOU, ENPP1, EP300, EPB41L1, EPHA3, ERBB3,
ERG28, FAM182B, FAM53C, FAS, FASTKD5, FBXO24, FKBP3, FOSL2, FOXJ2, FRMPD1, FRS2, GAL, GALNT3, GAR1, GHR, GK, GNA14, GNA15, GOLGA1, GOLGB1, GP2, GP9, GRK5, GUCY1B1, GUCY1B2,
H2AX, HAB1, HCG4B, HDAC6, HES1, HIGD1B, HLA-DRA, HMGXB4, HNRNPL, HOXB8, HSPH1, IGHM, IGSF3, IL16, IL17RC, IL25, IMPG1, INPP5B, INVS, IPO7, ITGA10, ITGA8, ITGB3, ITGB4, ITPK1,
KAT2B, KAZALD1, KCNF1, KCNH6, KCNK10, KCNQ1, KCNQ2, KDM4C, KDM6A, KDR, KIAA0753, KIF18B, KRT5, LAMA3, LAP3, LARP1, LDLRAP1, LOC100287387, MEIS3P1, MELK, MTERF3, MTF2, MTMR7, NABP2, NBR1,
NCR3, NOX1, NPAS1, NPFF, NPHP4, NPHS1, NPHS2, NR2F6, NRSN2, NRTN, NRXN3, NSG2, NUP160, NUSAP1, OSGIN1, PCM1, PGM1, PLPBP, PNLIPRP2, PPFIBP1, PPP1R3D, PPT1, PRAMEF11, PRAMEF12, PRKCQ,
PRNP, PROS1, PRSS53, PSG3, PTGES, PTMA, RAB3GAP2, RAP2A, RARB, RETREG2, RMC1, RNF34, SEPTIN6, SLCO5A1, SPAG7, SPIDR, ST3GAL6, STK10, STUM, SYNRG, TADA3, TAF4, TAF5, TAF9B, TBC1D9,
TCP10L3, TCP11L1, TCTA, TEDC2, TGFBR2, TGOLN2, TMEM230, TMEM97, TRIM2, UBR7, URI1, VCAM1, WASHC3, WNT7A, WSB1, XK, ZNF224, ZNF586, ZNF91

Down-regulated or lower (245):
AARSD1 AASDHPPT ABCB6 ABCF2 ACSBG1 ACSL5 ACTN4 ACTR2 ACTR5 ACVR1 ADAM18 ADAT1 ADCY2 ADCY3 ADM ADSL AICDA AIMP2 AKAP13 AKTIP ALMS1 ALPK1 ANAPC5 ANXA11 AP1M2
AP2B1 AP3D1 APC2 APOBEC3G APOH APOL1 ARHGAP32 ARHGAP33 ARHGAP4 ARID5B ARL3 ASAH1 ASGR1 ATF4 ATP2A3 ATP4B ATP6V0E1 ATP6V1D ATRX BCLAF1 BCR BICD2 BIN1 BLCAP BLZF1
BNIP1 BOP1 BRD4 BRF2 C1orf159 C2 C3 CAD CADM4 CALHM2 CALML3 CALY CAMK2G CAMSAP1 CAND2 CAPN1 CAV1 CBLB CBX3 CCKAR CCL17 CCL18 CCL5 CCZ1 CD244
CD28 CD52 CDC42EP4 CDK12 CDK5RAP3 CDR2 CDV3 CENPE CHAT CHD3 CHD7 CHMP1B CHRNA4 CISD1 CLEC4M CLEC7A CMKLR1 CNOT7 COA1 COL10A1 COL11A1 COL16A1 COL4A3 COL8A1 COX7C
CPA2 CPS1 CPSF7 CR2 CRLF2 CROCC CRYBB1 CSPG5 CTDP1 CTDSP1 CTNND1 CTRL CTTN CYFIP2 CYP1A1 DACH1 DAXX DCK DEGS1 DHRS2 DIAPH2-AS1 DICER1 DMAC2L DNAH17 DNAJC12
DNAJC6 DOK4 DPYD DPYSL3 DRAM1 DSCC1 DUS1L DUSP4 DVL3 EFHD1 EIF3M EIF4A1 EIF5A EPHA3 EPRS1 ERBIN EVI2B EYA2 FAM13A FEV FGA FOXF1 FOXI1 FTSJ1 GAA
GAPDH GATA3 GEMIN8 GET1 GHITM GJA5 GMIP GMNN GNL3L GRK2 GTF2H5 H2AC8 H2BC8 HAX1 HBB HGF HHEX HHLA1 HLA-DMA HOMER3 HRC HSD17B11 IGFALS IL1A IL1R1
ITGB3BP JMJD6 JPT2 KIAA0485 KIFBP KNG1 KNL1 LAMP5 LDB3 LINC00574 LYRM1 MAPKAPK2 MNAT1 MTCL1 MTDH MVB12B MYL9 MYO15B NIPSNAP1 NMT1 NOSIP NTRK2 NUDT21 NUP133 OXCT1
PCLAF PIGB PIK3C2B PLK1 POLD4 POP4 PPAN PPP2R5D PPWD1 PRDX6 PSMC4 PSMC6 PTGES PTPN1 PUF60 PVRIG PXN RBM12B RECK RFNG RFX5 RITA1 RMI1 RTL10 SH3BP5
SHB SLC25A46 SPDL1 TAFAZZIN TCERG1 TMCO1 TMPRSS11D TMPRSS3 TOP2A TOX4 TRMT5 TSPAN3 TUBB6 UMPS VPS26C VPS72 XBP1 ZNF10 ZNF395 ZNF768

Gene set: CPC006 HA1E 24H-vorinostat-11.1
